Gene list: Zileuton_LS 180
Species: Homo sapiens
Database: Harmonizome dataset Tahoe Therapeutics Tahoe 100M Perturbation Atlas
Description: Zileuton perturbation in LS 180 cell line (Tahoe Therapeutics)
Set type: drug perturbation
Association: gene-drug perturbation associations by differential expression of gene following drug perturbation
Measurement: gene expression by RNA-seq

Increased expression (100):
ITGA6 MUC6 FAT1 KRT8 DSPP CEMIP FLNB PTPRR NDRG1 MUC5AC NPSR1 LMO7 TXNIP PABPC1 PPARG ESYT2 PHLDA1 P4HA1 NALF1 EEF2 CALB1 PTEN GPRC5A ABHD2 ASPH
PRELID2 POTEF ITPRID2 LDHA UBA6 VEGFA GCC2 PRSS3 FAM13A GRIN2B EZR GREB1L KLF3 ANXA2 ARHGAP26 ITGB4 FOS PELI1 RNF217 SLK EHF RPL3 RREB1 MGAT5 FTH1
CCNY CDC42BPA RALGPS2 HSD17B12 CDH17 EEF1A1 UACA TNS4 ARHGAP32 PSD3 SBF2 BCAT1 CD46 LRBA CYP3A5 MAML2 CEACAM5 ENO1 VMP1 AKAP13 MACF1 TANC1 ZFP36L1 BIRC6 TBC1D5
CENPF LRCH1 BAZ2B HSP90AB1 ACSL5 SPTBN1 ARHGAP12 RNF145 TPM3 MED13 CLDN7 ADAM19 MUC17 GPHN FUT8 NCOR2 NCOR1 SLC35A3 PTBP3 EXOC1 KCNK1 PLS1 RBPJ MED13L SLCO1B3

Decreased expression (100):
HSPA5, TPT1, HSP90B1, ONECUT3, VCL, RPS6, TMSB10, GAPDH, RPL35A, RPL34, RPLP1, CD55, RPS8, EXT1, PTMA, RPL23, RPS24, KLF5, RPLP2, ACTG1, GFPT1, FTL, RPL26, RPLP0, HSP90AA1,
RPL12, KLF6, SLC12A2, RPL9, RPS27A, RPS12, EIF1, RPL36, RPS19, RPL31, ZC3HAV1, ARF1, KDM3A, RTN3, IARS1, CANX, RPL19, RPS21, DDX5, AHNAK, IER3, RPL37A, RPL30, SQSTM1, HERPUD1,
AGR2, RPS20, RPS3, RPL5, RPS29, RPL38, ZSWIM6, RPL35, HMGB1, CCND1, NFKBIZ, RPL37, RBM39, RPL32, GARS1, TAF1D, RPS13, MYO1E, ATP1B1, SMYD3, RRBP1, PDLIM5, RIGI, H1-0, RPL11,
HNRNPAB, NPR2, RPS25, HNRNPA2B1, S100A10, RPL27A, SLC20A2, GNB1, MYO1D, RPL13A, NEBL, ANKRD10, ST13, SENP5, SLC38A2, FUS, BZW1, MTAP, FHIT, NCEH1, RABGEF1, ISG15, LPP, UBE2B, RPL17-C18orf32
